Organism: Homo sapiens
Source: Enrichr library LINCS L1000 Chem Pert
Set type: genes differentially expressed after treatment with a drug or compound
Resource: https://clue.io/

Up-regulated or higher (183):
PGM1, CCND2, CCR1, DTX2, HEG1, GAR1, MAP3K4, ACKR4, ANXA11, DHRS12, CA12, EDA, DNMT3L, ARHGAP28, ACADL, HDAC6, TAF7L, IGHM, COL18A1, AMDHD2, CACNA1D, MLLT11, AHCYL2, CAPN9, HSPH1,
MTERF3, PIN1P1, C6orf47, ANGPTL2, CLEC16A, CCKBR, CCL18, CUL4A, BHMT2, CCDC59, DDX52, ST3GAL6, ADCK2, BMP15, CA4, COQ8A, SPIDR, ASAP3, ACLY, DAP, CLCN7, ANKRA2, BIN3-IT1, CRISP1, RETREG2,
AKAP8L, CACNB2, FOXC2, PAGR1, ADH5, HS2ST1, FNDC4, CCNA1, CDS2, CLEC4A, XK, FBXO24, NOTCH1, CCDC144A, NRF1, DUSP1, GOLGA1, KIF18B, IKBKE, FBXL12, CALD1, GULP1, GBE1, CNOT3, FOSL2,
CREBBP, EMG1, GRK6, SMARCA4, NR2F6, PTK2B, AKR1C3, ABRAXAS2, PLS1, GNAQ, BNIP3, DSG2, DOCK2, NPM1, LRPAP1, CRLF3, ITGB3, DICER1, NREP, UBE2C, NUDCD3, VWA7, ABR, CYP1A2, REX1BD,
EXOG, ARFRP1, C11orf71, BIN3, CEP170, IFNW1, AKR1C2, AVEN, TEDC2, DHX38, EXOC7, ATP6V1F, ARID1A, NAXD, HTR5A, BABAM2, CLOCK, GNB5, TSR3, RARB, CEP72, ARL4C, ALDH7A1, CREG1, APOE,
ZNF586, FBXL14, CSF2RA, PNLIPRP2, PRCP, FERMT2, ZNF451, CUL4B, RADX, ABCC6, PROS1, GRM1, DDX19A, GNAT1, CD2BP2, TMEM97, GTF2H3, CYP2R1, FPR2, DNAH3, LAMA3, AKAP17A, CNNM3, GADD45A, PTMA,
AP1S1, DPT, COPS7B, CNOT8, ARHGEF18, MELK, PPIB, CCND1, CYP2E1, COL1A1, IL22RA1, PTPRF, BBIP1, DR1, COPS8, SRCAP, DRD1, DCHS2, CYP2A6, ZNF492, CD8B, GTF2E2, IFI44L, AR, CHMP4A,
GNAI3, KCNJ13, DKC1, CHRDL1, VCAM1, CEP57, EPOR, APBB2

Down-regulated or lower (93):
- DMAC2L (distal membrane arm assembly component 2 like)
- CHMP1B (charged multivesicular body protein 1B)
- PTPRK (protein tyrosine phosphatase receptor type K)
- HS3ST3A1 (heparan sulfate-glucosamine 3-sulfotransferase 3A1)
- ARHGAP44 (Rho GTPase activating protein 44)
- APAF1 (apoptotic peptidase activating factor 1)
- TMCO1 (transmembrane and coiled-coil domains 1)
- ADM (adrenomedullin)
- SH3BP5 (SH3 domain binding protein 5)
- CSPG5 (chondroitin sulfate proteoglycan 5)
- PRR15L (proline rich 15 like)
- CNPY2 (canopy FGF signaling regulator 2)
- ASGR1 (asialoglycoprotein receptor 1)
- ELAVL1 (ELAV like RNA binding protein 1)
- DAXX (death domain associated protein)
- P3H2 (prolyl 3-hydroxylase 2)
- DSP (desmoplakin)
- ELK4 (ETS transcription factor ELK4)
- GNPDA1 (glucosamine-6-phosphate deaminase 1)
- ACVR1 (activin A receptor type 1)
- RECK (reversion inducing cysteine rich protein with kazal motifs)
- VAV3 (vav guanine nucleotide exchange factor 3)
- CDC14A (cell division cycle 14A)
- TRMT5 (tRNA methyltransferase 5)
- HROB (homologous recombination factor with OB-fold)
- ADSL (adenylosuccinate lyase)
- BMP4 (bone morphogenetic protein 4)
- ERAP1 (endoplasmic reticulum aminopeptidase 1)
- RAE1 (ribonucleic acid export 1)
- OXCT1 (3-oxoacid CoA-transferase 1)
- DDX3X (DEAD-box helicase 3 X-linked)
- CAMSAP2 (calmodulin regulated spectrin associated protein family member 2)
- IL4R (interleukin 4 receptor)
- B3GALT1 (beta-1,3-galactosyltransferase 1)
- PCM1 (pericentriolar material 1)
- MAPKAPK2 (MAPK activated protein kinase 2)
- LYRM1 (LYR motif containing 1)
- METRN (meteorin, glial cell differentiation regulator)
- CDKN1C (cyclin dependent kinase inhibitor 1C)
- EXOSC4 (exosome component 4)
- JMJD6 (jumonji domain containing 6, arginine demethylase and lysine hydroxylase)
- IFNA2 (interferon alpha 2)
- B4GALT1 (beta-1,4-galactosyltransferase 1)
- EPHA2 (EPH receptor A2)
- FHL2 (four and a half LIM domains 2)
- RPN1 (ribophorin I)
- GABRP (gamma-aminobutyric acid type A receptor subunit pi)
- KDELR2 (KDEL endoplasmic reticulum protein retention receptor 2)
- ARHGAP26 (Rho GTPase activating protein 26)
- HOMER3 (homer scaffold protein 3)
- CEP76 (centrosomal protein 76)
- ERLIN1 (ER lipid raft associated 1)
- ARHGEF15 (Rho guanine nucleotide exchange factor 15)
- BBIP1 (BBSome interacting protein 1)
- FGF18 (fibroblast growth factor 18)
- DKK3 (dickkopf Wnt signaling pathway inhibitor 3)
- FTSJ1 (FtsJ RNA 2'-O-methyltransferase 1)
- ARHGEF40 (Rho guanine nucleotide exchange factor 40)
- TUBB6 (tubulin beta 6 class V)
- ALMS1 (ALMS1 centrosome and basal body associated protein)
- NTRK2 (neurotrophic receptor tyrosine kinase 2)
- CYP1A1 (cytochrome P450 family 1 subfamily A member 1)
- CASP3 (caspase 3)
- H3C8 (H3 clustered histone 8)
- ALX3 (ALX homeobox 3)
- CUL9 (cullin 9)
- CGGBP1 (CGG triplet repeat binding protein 1)
- GAPDH (glyceraldehyde-3-phosphate dehydrogenase)
- EIF4A1 (eukaryotic translation initiation factor 4A1)
- HFE (homeostatic iron regulator)
- EYA2 (EYA transcriptional coactivator and phosphatase 2)
- DNAJC4 (DnaJ heat shock protein family (Hsp40) member C4)
- CLDN7 (claudin 7)
- BAHCC1 (BAH domain and coiled-coil containing 1)
- CD52 (CD52 molecule)
- BHLHE40 (basic helix-loop-helix family member e40)
- DPF2 (double PHD fingers 2)
- ACTR2 (actin related protein 2)
- APEH (acylaminoacyl-peptide hydrolase)
- RUVBL1 (RuvB like AAA ATPase 1)
- AMACR (alpha-methylacyl-CoA racemase)
- C10orf88 (chromosome 10 open reading frame 88)
- EPHA4 (EPH receptor A4)
- S100A13 (S100 calcium binding protein A13)
- NUSAP1 (nucleolar and spindle associated protein 1)
- ACTR5 (actin related protein 5)
- COMMD4 (COMM domain containing 4)
- PRDX6 (peroxiredoxin 6)
- CHD3 (chromodomain helicase DNA binding protein 3)
- RFX5 (regulatory factor X5)
- HOXA10 (homeobox A10)
- NIPSNAP1 (nipsnap homolog 1)
- ARHGAP25 (Rho GTPase activating protein 25)

Set: CPC011 PC3 6H-vorinostat-10.0
